Organism: Homo sapiens
Source: Harmonizome dataset NIBR DRUG-seq U2OS MoA Box Gene Expression Profiles
Set type: drug perturbation
Association: gene-drug perturbation associations by differential expression of gene following drug perturbation
Measurement: gene expression by RNA-seq

Increased expression (33):
KISS1, ATP6V0B, RPL28, C12orf57, TIMP1, TGM2, RPL37, RPL18A, MFGE8, SAA2, RPL8, HDAC5, RPS29, RPL35, C19orf33, FXYD5, CST3, MYL6, MYL2, RPL11, RPS5, MT2A, RPS15, APRT, RPLP1,
RPL13A, SERF2, ZNF90, MRPL13, NPC2, ARPC1B, KRT18, SELENOM

Decreased expression (15):
TMSB4X CALB2 RMP64 JPT1 PRKAG1 S100A10 TPM1 SCD POLR2B EGFL7 PREB HINT3 ZNF574 GTF2E2 RSU1

Set: BA-75-MA47_10uM
Dose=10uM, Selurampanel, AMPA Antagonists targeting GRIA1 (Novartis, 45381907)
Link: https://pubchem.ncbi.nlm.nih.gov/compound/45381907
